# GSE153867 6 V 4 OLAPARIB HUMAN

Organism: Homo sapiens
Source: Enrichr library RummaGEO DrugPerturbations 2025
Set type: genes differentially expressed after treatment with a drug or compound
Resource: https://rummageo.com/

Up-regulated or higher (1645):
AAR2, ABCA8, ABCC2, ABCC3, ABCC4, ABCD3, ABCF1, ABHD17C, ABO, ACAA2, ACACA, ACAD8, ACAD9, ACCS, ACKR3, ACLY, ACTC1, ACTG1, ACTL6A, ACTN1, ACTN4, ACY3, ADAM12, ADAMTS1, ADAMTS15,
ADAMTS16, ADAMTS5, ADARB1, ADCY7, ADGRD1, ADGRE2, ADGRG1, ADGRG2, ADRB2, ADSS1, ADSS2, AFG2B, AFG3L2, AGFG2, AGMAT, AHR, AHSA1, AIFM1, AK2, AK8, AKAP1, AKR1C3, ALAS1, ALDH18A1, ALDH1L2,
ALDH3B1, ALDH5A1, ALDH9A1, ALG3, ALOX5, ALPL, ALYREF, AMER1, ANAPC15, ANK3, ANKEF1, ANKFY1, ANKH, ANKLE2, ANKRD10, ANKRD33B, ANKRD63, ANO2, ANO4, ANPEP, ANTXR1, ANXA2, ANXA7, ANXA8L1, AP1M1,
AP1S1, AP4B1, APEX2, APLP2, APOLD1, AQP3, ARAP3, AREG, ARF1, ARFIP2, ARGLU1, ARHGAP1, ARHGAP17, ARHGAP18, ARHGAP28, ARHGAP31, ARHGEF1, ARHGEF35, ARHGEF4, ARHGEF5, ARID1A, ARID5B, ARMCX2, ARMCX3, ARPC1A,
ARPC4-TTLL3, ARSJ, ASPH, ASXL1, ATG7, ATOH8, ATP11A, ATP1B3, ATP2A3, ATP5F1A, ATP5F1B, ATP5MC1, ATXN1, AURKA, AURKB, B3GNT9, B4GALT1, B4GALT5, BACE2, BAG1, BASP1, BCAR3, BFAR, BHLHE40, BICC1,
BICD2, BID, BLCAP, BLTP2, BMP2, BMP6, BMPER, BMS1, BRD3OS, BRD9, BRI3BP, BST2, BTBD3, BZW2, C11orf24, C11orf86, C1GALT1C1L, C1orf198, C1orf216, C1orf226, C1QBP, C1QTNF6, C1S, C2orf68, C3,
C3orf52, C4BPA, C4BPB, C6orf89, C8orf33, C9orf78, CA9, CABLES1, CACNA1D, CACNA2D3, CALD1, CALHM3, CALU, CAMK1D, CAMK2D, CAMK2G, CAMSAP1, CAPN2, CAPZB, CARD14, CARS2, CASP1, CASP4, CASP9, CAV2,
CAVIN3, CBR1, CBX3, CC2D2A, CCDC34, CCDC86, CCL26, CCL28, CCN3, CCNB1, CCNE1, CCNE2, CCNF, CCNK, CCNQ, CCT2, CCT3, CCT4, CCT5, CCT6A, CCT7, CD109, CD19, CD44, CD55,
CD59, CD83, CD9, CDC25A, CDC25B, CDC42BPB, CDC42EP4, CDC45, CDC6, CDCA2, CDCA3, CDCA7, CDCA7L, CDCP1, CDH13, CDH5, CDK1, CDK2, CDK2AP1, CDK5RAP1, CDK6, CDKN2C, CDYL2, CEACAM7, CELF1,
CEMIP2, CENPN, CEP250, CEP72, CFAP157, CFB, CGAS, CHAF1B, CHCHD7, CHD4, CHEK2, CHKA, CHL1, CHML, CHMP4B, CHST6, CIAO1, CIDEB, CINP, CLMP, CLNS1A, CLPB, CLSPN, CLTCL1, CMBL,
CMIP, CNBP, CNKSR1, CNKSR3, CNNM3, COA4, COA7, COASY, COBL, COG2, COG4, COL12A1, COL15A1, COL4A4, COL4A5, COL4A6, COL5A1, COLEC12, COLGALT1, COMMD9, COPB2, COPG1, COPZ1, COQ4, COQ8A,
CORO2A, COX15, CPA4, CPM, CPSF6, CPSF7, CPT2, CRACDL, CREB3L2, CREBZF, CREG2, CRIM1, CRISPLD2, CRMP1, CRTC3, CRYBG1, CSF2RA, CSGALNACT1, CSRP1, CST2, CSTF2, CSTF2T, CSTPP1, CT45A10, CT83,
CTAGE6, CTAGE8, CTDSPL, CTPS1, CTSL, CUL4A, CUL9, CUTC, CUX1, CXCL2, CXCL3, CXCR4, CXXC5, CYB5A, CYCS, CYFIP1, CYP11A1, CYP1B1, CYP24A1, CYTH3, DAB2, DAG1, DARS2, DAZAP2, DBR1,
DCAF1, DCLRE1B, DCPS, DDB1, DDB2, DDX1, DDX11, DDX18, DDX19A, DDX20, DDX23, DDX24, DDX27, DDX28, DDX46, DDX47, DDX5, DDX55, DDX56, DENND2B, DENND3, DEPDC1B, DEPDC7, DERL3, DESI2,
DGCR8, DGKD, DHCR24, DHCR7, DHRS4, DHTKD1, DHX33, DHX34, DHX35, DHX8, DHX9, DIAPH1, DIDO1, DIS3, DKC1, DLST, DLX3, DLX4, DMAP1, DMD, DMTN, DNAAF5, DNAH11, DNAJA1, DNAJA4,
DNAJB12, DNAJC11, DNAJC12, DNAJC2, DNAJC22, DNAJC5, DNAJC7, DNAJC9, DNASE1L1, DNER, DNMBP, DNPEP, DOCK2, DOCK5, DOCK9, DOK4, DPEP2, DROSHA, DSCC1, DSEL, DSPP, DUS2, DUSP3, DUSP7, EARS2,
ECEL1, ECHDC2, ECHDC3, ECM1, EDN1, EDNRA, EED, EEF2KMT, EEIG2, EFEMP1, EFNA1, EFNB2, EFTUD2, EGFR, EGLN1, EHD2, EHHADH, EHMT1, EI24, EIF2AK1, EIF2B1, EIF2B5, EIF3C, EIF4A1, EIF4A3,
EIF4B, EIF4G1, ELAC2, ELAPOR1, ELAPOR2, ELF3, ELF4, ELOA, EME1, EML1, EMP2, ENG, ENOX1, ENTR1, EPAS1, EPB41L1, EPB41L3, EPDR1, EPHX2, EPM2AIP1, EPS8, EPS8L2, ERCC5, ERCC6, ERCC6L,
ERG, ERGIC1, ERI3, ERICH1, ESAM, ESR1, ESRP2, ESYT2, ESYT3, ETS1, ETS2, EVA1C, EXO1, EXO5, EXOC3, EXOSC2, FA2H, FABP3, FABP5, FAHD1, FAM107B, FAM120A, FAM124A, FAM237B, FAM24B,
FAM32A, FAM81A, FANCA, FANCB, FANCG, FANCI, FARP1, FASTKD3, FASTKD4, FBLN1, FBLN7, FBN1, FBN2, FBXO21, FDFT1, FDPS, FEN1, FGB, FHL2, FHOD1, FIGNL1, FKBP15, FKBPL, FLRT3, FN1,
FNBP1, FOLR2, FOS, FOSL1, FOXF2, FOXL1, FOXM1, FOXN1, FOXRED1, FOXRED2, FRMD3, FST, FSTL1, FSTL4, FTH1, FTSJ3, FUBP1, FUNDC2, FUT4, FYN, FZD10, G3BP1, GABRA1, GABRE, GAGE12H,
GALE, GALNT1, GALNT15, GALNT2, GALP, GATA5, GATA6, GCA, GCN1, GCNT3, GDPD5, GEMIN4, GFM1, GFPT2, GGCT, GINS2, GINS3, GINS4, GIPC3, GJB5, GLCCI1, GLE1, GLI3, GLIS3, GLMP,
GLP2R, GLUL, GLYR1, GMNN, GMPS, GNAI2, GNAI3, GNAO1, GNAS, GNG11, GNPAT, GNPDA1, GOLIM4, GPATCH4, GPNMB, GPR176, GPR37, GPRC5A, GPRIN1, GPRIN2, GPSM2, GRAMD1B, GRAMD2B, GRID1, GRIK1,
GSDME, GSTM1, GSTM3, GSTP1, GTF3C2, GTF3C5, GUCD1, GVQW3, H2AZ2, H3C7, HACD4, HADH, HARS1, HBA1, HBE1, HBG2, HDAC4, HDGF, HECW1, HEG1, HENMT1, HERC4, HES2, HEY1, HHIPL2,
HIVEP3, HKDC1, HLA-A, HM13, HMGXB3, HNF1B, HNRNPA1, HNRNPA2B1, HNRNPA3, HNRNPDL, HNRNPF, HNRNPH1, HNRNPH2, HNRNPK, HNRNPR, HNRNPU, HNRNPUL1, HOOK2, HORMAD1, HOXC11, HOXC13, HPCAL1, HPRT1, HPS5, HRNR,
HS6ST2, HSD17B4, HSD17B7, HSP90AA1, HSP90AB1, HSPA1A, HSPA2, HSPA8, HSPB8, HSPD1, HTATIP2, HTRA1, HTRA3, IAH1, IARS2, ICAM1, ID1, IDH3G, IFI16, IFITM2, IFT122, IFT22, IGF1R, IGFBP4, IGFBP7,
IGSF3, IL12RB2, IL18, IL2RB, IL6, IL7R, IMPDH2, INF2, ING1, INO80C, INPP1, INSIG1, INTS10, IPO4, IPO5, IPPK, IQCE, IRF1, IRS2, ISG20L2, ISY1-RAB43, ITGA1, ITGA3, ITGA6, ITGB5,
ITPR1, ITPR3, ITPRID2, ITPRIP, ITPRIPL2, IVNS1ABP, IWS1, JAG1, JPT2, JRK, JUP, KANSL2, KBTBD4, KCNJ18, KCNJ2, KCNK1, KCNN4, KCNU1, KCTD12, KDELR2, KDM1A, KDSR, KHDC4, KHDRBS1, KIAA0040,
KIAA1217, KIAA1671, KIF20A, KIF2C, KIF3B, KLF13, KLF17, KLF4, KLF7, KLHL13, KLLN, KNOP1, KPNA1, KRT12, KRT16, KRT18, KRT34, KRT8, KRT80, KRTAP11-1, KYAT1, L1CAM, LACC1, LACTB, LAMA1,
LAMB3, LAMC3, LAMP1, LARS2, LAS1L, LBHD1, LCMT2, LCN2, LDAH, LDHA, LDHB, LDLR, LDLRAD4, LDLRAP1, LEF1, LFNG, LGALS3, LGALS9C, LGR4, LHFPL6, LIFR, LIMCH1, LLPH, LMNB1, LMO7,
LMTK2, LONP2, LOX, LPCAT1, LPL, LRMDA, LRP8, LRPPRC, LRRC38, LRRC59, LRRC61, LRRC8A, LRRFIP1, LSG1, LTBP1, LTBR, LTF, LUC7L2, LUC7L3, LY6D, LYAR, LYNX1, LYPD3, LYPLAL1, M1AP,
MADD, MAGEA1, MAML3, MANEAL, MAOB, MAP2K3, MAP3K1, MAP3K21, MAP3K5, MAP7, MAPK4, MAPKAP1, MAPKAPK3, MARCKS, MARCOL, MARK1, MARS2, MAT2A, MATN2, MBNL3, MCF2L, MCL1, MCM10, MCM3, MCM4,
MCM5, MCM7, MCMBP, MCRS1, MDFIC, MECOM, MED17, MED27, MED4, MESD, MEST, METTL9, MFHAS1, MGAT5B, MGLL, MGST2, MICAL2, MINDY4, MIPEP, MKI67, MLKL, MMAB, MMACHC, MMS19, MN1,
MNS1, MOB3B, MOCOS, MOK, MON1B, MORC4, MORF4L2, MPP7, MPRIP, MPZL2, MRI1, MRM2, MROH6, MRPL16, MRPL3, MRPL32, MRPL40, MRPL46, MRPL58, MRPS15, MRPS18B, MRPS2, MRPS33, MRPS35, MRTO4,
MSH6, MSN, MST1R, MT1E, MT4, MTARC1, MTARC2, MTCH2, MTHFD1, MTLN, MTMR1, MTOR, MTPN, MTURN, MUC13, MUC5AC, MUSK, MYBL2, MYC, MYCBP, MYCBP2, MYD88, MYH8, MYLK, MYLK3,
MYO10, MYO19, MYO1E, MYO5B, MYO5C, MYO9B, MYOF, MYPN, MYRF, MYT1L, NABP1, NABP2, NAGPA, NAP1L4, NASP, NAT10, NAT8, NAV2, NBPF4, NBPF6, NBPF8, NCAPD2, NCAPD3, NCAPG2, NCAPH,
NCKAP5, NDFIP2, NDRG1, NDUFAF2, NDUFAF7, NDUFS3, NECTIN3, NECTIN4, NEDD4L, NEDD9, NEK2, NEK6, NELFCD, NETO2, NEURL1, NFRKB, NFS1, NGRN, NHS, NID2, NIP7, NKRF, NLK, NLRP1, NMRAL1,
NNMT, NOLC1, NOM1, NONO, NOP16, NOP56, NOTCH2, NPAS2, NPHP4, NPNT, NPR1, NPRL3, NPTX1, NPY4R2, NR1D1, NR1H3, NR3C1, NRDE2, NRIP1, NRM, NRP2, NSDHL, NSUN2, NTN4, NUDT19,
NUP160, NUP188, NUP210, NUP214, NUP62CL, NUP85, NUP93, OAS1, OAS3, ODF2, OGDH, OLFM1, OLFML2A, ONECUT2, OPN3, OR2A7, OR51B2, OR51B4, OSBP2, OSBPL10, OSBPL5, OSER1, OTULINL, OXSR1, P2RX5,
P2RY6, P4HA3, P4HTM, PA2G4, PABIR2, PABIR3, PABPC4, PACS1, PALM2AKAP2, PALMD, PAPLN, PAPPA, PAPPA2, PAPSS2, PAQR5, PARP1, PARP12, PASD1, PBX1, PCDHGA5, PCID2, PCNA, PCNX2, PCSK1, PCSK6,
PDCD4, PDCD6, PDE2A, PDE3A, PDE7B, PDE9A, PDGFRB, PDHA1, PDIA5, PDLIM1, PDXDC1, PDZK1IP1, PEAR1, PEBP1, PEDS1, PEG10, PFDN5, PFKM, PFN2, PGC, PGK1, PHETA2, PHF19, PHLPP1, PI4KA,
PIEZO2, PIGT, PIGW, PIK3C2B, PIM2, PIMREG, PINX1, PIR, PITPNA, PITPNM3, PKM, PKP3, PLA2G4A, PLAC8, PLAUR, PLBD1, PLCD3, PLCG1, PLCL2, PLEK2, PLEKHA2, PLEKHA6, PLEKHA7, PLEKHG1, PLIN3,
PLK1, PLOD2, PLPP3, PLXNA2, PLXND1, PM20D1, PMEPA1, PMM2, PMPCA, PMPCB, PNN, PNO1, PODXL, POFUT1, POLA1, POLA2, POLD3, POLDIP2, POLE3, POLR1A, POLR1E, POLR2C, POM121, POM121C, POMP,
PON2, PPA1, PPARG, PPARGC1A, PPEF1, PPHLN1, PPIA, PPIF, PPIH, PPL, PPM1H, PPP1R36, PPP2R1B, PPP2R2B, PPP6C, PPY, PRAG1, PRC1, PRDM1, PRDM15, PRDX1, PREX1, PRKCA, PRKCD, PRKDC,
PRMT2IP, PRMT7, PRNP, PROC, PROSER2, PROZ, PRPF19, PRPF38A, PRPF38B, PRPF4, PRPF8, PRPS1L1, PRPS2, PRSS23, PSCA, PSD3, PSG4, PSG5, PSG6, PSMA2, PSMC3, PSME3, PSPC1, PTDSS1, PTEN,
PTGER4, PTGES, PTGFRN, PTGR3, PTGS1, PTGS2, PTMA, PTP4A2, PTPMT1, PTPN1, PTPRB, PTPRE, PTPRJ, PTPRM, PTPRS, PURB, PUS3, PXDN, PXMP2, PXMP4, PXYLP1, PYDC1, PYM1, QARS1, QNG1,
QSOX2, QTGAL, QTRT2, RAB14, RAB30, RAB40B, RAB42, RAB8A, RABGGTB, RAD21, RAD51D, RAD54L, RAET1E, RAI1, RALA, RALB, RALGDS, RAN, RANBP1, RARRES1, RARRES2, RASA3, RASGEF1B, RASSF10, RASSF9,
RBM12, RBM14-RBM4, RBM19, RBM3, RBMS1, RBP4, RBPMS, RCC1, RETREG1, RETSAT, RFC2, RFC3, RFC5, RFLNB, RFTN1, RFWD3, RFX8, RGS2, RHOBTB1, RHOF, RHOG, RIBC2, RIMKLB, RIN2, RNASE7,
RNF149, RNF150, RNF207, RNF212, RNPS1, RORA, RPL12, RPL15, RPL7A, RPRM, RPS10, RPS15, RPS27L, RPS6KA5, RPUSD4, RRM2, RRP15, RRP1B, RSRP1, RTEL1, RTF1, RTF2, RTKN2, RTL8B, RTN4IP1,
RUFY1, RUNX1, RYR2, S100A11, S100A4, SACK1A, SACK1D, SCARA3, SCARB1, SCCPDH, SCFD2, SCO1, SDC4, SDHA, SDHAF2, SDHB, SDK1, SDR16C5, SEC14L4, SEC16A, SEC24C, SEMA3F, SEMA6D, SENP2, SERBP1,
SERPINB3, SERPINB5, SERPINE1, SESN3, SETBP1, SETD3, SETD6, SF3B3, SFMBT2, SFPQ, SFSWAP, SFXN3, SFXN4, SGCE, SGK1, SH2D1B, SH2D4A, SH3BP5, SH3GL2, SH3TC2, SHCBP1, SHISAL1, SIGMAR1, SIK2, SIM2,
SIPA1L3, SIX2, SKIC2, SKIC8, SLBP, SLC16A6, SLC22A3, SLC22A4, SLC25A13, SLC25A15, SLC25A19, SLC25A28, SLC25A37, SLC25A5, SLC27A2, SLC29A1, SLC30A1, SLC35A4, SLC35F3, SLC35G2, SLC36A4, SLC38A3, SLC38A5, SLC41A3, SLC43A3,
SLC44A2, SLC5A10, SLC5A5, SLC6A6, SLC6A7, SLC7A5, SLC7A6, SLC8B1, SLC9A3, SLC9A8, SLCO1C1, SLCO3A1, SLCO4A1, SLFN5, SLPI, SLTM, SMAD2, SMARCA2, SMARCC1, SMARCD1, SMC1A, SMIM10, SMIM29, SMOC1, SNAI1,
SNAI2, SNAP47, SNCA, SND1, SNED1, SNRNP200, SNRNP40, SNRPA1, SNX1, SNX19, SOAT1, SOAT2, SOD2, SORBS1, SORD, SOWAHC, SOX13, SOX17, SOX9, SPAG5, SPAM1, SPART, SPATA12, SPATA13, SPATA31H1,
SPATA33, SPECC1, SPIDR, SPINK13, SPINK6, SPINK7, SRCAP, SRD5A1, SRGN, SRI, SRMS, SRPRA, SRRM2, SRRT, SRSF1, SRSF10, SRSF2, SRSF3, SRSF4, SRSF5, SRSF6, SRSF7, SSBP1, SSH3, SSRP1,
SSTR1, ST14, ST3GAL1, ST3GAL4, STAB1, STAC, STARD7, STARD8, STAT3, STAT5B, STEAP3, STEAP4, STIP1, STK17A, STOM, STRIP2, STS, SUGP2, SULT1A3, SUMO2, SUPV3L1, SURF4, SUSD1, SUV39H1, SV2B,
SVEP1, SYBU, SYNE1, SYNM, SYT17, TAC4, TAF4, TAF7, TAGLN2, TANGO6, TARBP1, TARDBP, TBC1D14, TBC1D2, TBC1D22A, TBC1D30, TBC1D4, TBC1D8, TBL3, TBX3, TCAF2, TCEA3, TCEAL8, TCF19, TCOF1,
TCP1, TCTN2, TFAM, TFAP2A, TFAP2C, TFAP4, TFB2M, TFDP1, TFRC, TGFB1I1, TGFBI, TGFBR1, TGFBR2, TGFBR3, TGFBRAP1, TGM2, THAP4, THBD, THBS1, THEM4, THSD4, THSD7B, TICRR, TIMELESS, TIMM10B,
TIMM21, TIMM8A, TIMP2, TIMP3, TIMP4, TINCR, TIRAP, TKT, TLE4, TLL1, TLR4, TM4SF1, TMCO6, TMEM109, TMEM126B, TMEM138, TMEM139, TMEM164, TMEM18, TMEM185B, TMEM186, TMEM201, TMEM216, TMEM243, TMEM248,
TMEM43, TMEM47, TMEM50A, TMEM52B, TMT1B, TMTC1, TMTC4, TNFAIP1, TNFAIP2, TNFAIP3, TNFAIP8, TNFRSF10A, TNFRSF1B, TNFRSF21, TNIP1, TNS1, TNS3, TNS4, TNXB, TOB1, TOE1, TOGARAM2, TOMM34, TPCN1, TPCN2,
TPD52L1, TPD52L2, TPGS2, TPI1, TPX2, TRA2B, TRABD2A, TRAP1, TRIB1, TRIM14, TRIM16, TRIM31, TRIM59, TRIM65, TRIP13, TRMO, TRMT2B, TRMT6, TRMT61B, TRMT9B, TRMU, TRPM2, TRUB2, TSC22D1, TSEN2,
TSFM, TSHZ2, TSKU, TSLIG2, TSLIG3B, TSR1, TTF1, TTF2, TTI1, TTLL11, TUBA1B, TUBA1C, TUBA4A, TUBB, TUBB3, TUBB4B, TUBGCP3, TVP23A, TWNK, TXNDC2, TXNDC5, TYMS, UAP1, UBAC1, UBAC2,
UBAP2L, UBASH3B, UBD, UBE2C, UBE3C, UBFD1, UBL4A, UBTF, UGDH, UHRF1, UMPS, UNG, UPF3A, UQCC1, URB1, URB2, USH1C, USP6NL, UTP14A, UTP4, VASN, VAV2, VAV3, VDAC1, VDR,
VIPR1, VIPR2, VIT, VOPP1, VPS26B, VPS53, VSIG2, VTI1A, VWA5A, VWA7, WASF2, WASHC2A, WBP11, WDR3, WDR33, WDR5, WDR77, WFDC1, WIPF1, WIPI2, WLS, WNT1, WNT10B, WNT5A, WWC1,
WWOX, XAGE2, XPC, XYLT1, YLPM1, YOD1, YWHAB, YWHAE, YY1, ZBED1, ZBTB7C, ZC3H12A, ZCCHC17, ZDHHC5, ZDHHC6, ZDHHC7, ZDHHC9, ZFAT, ZFC3H1, ZFP36L2, ZFYVE19, ZFYVE21, ZG16B, ZHX3, ZMAT2,
ZNF185, ZNF22, ZNF300, ZNF367, ZNF512, ZNF514, ZNF521, ZNF544, ZNF556, ZNF559, ZNF585B, ZNF587B, ZNF701, ZNF831, ZNFX1, ZNHIT1, ZP3, ZSWIM1, ZWINT, ZXDB

Down-regulated or lower (880):
CDK19, EMX1, SGIP1, RAB3IP, BTNL9, WDSUB1, PTPRG, FMO5, ID2, CEBPG, AMIGO2, C20orf96, PIAS3, ZNF627, SCIN, RTL5, ZNF543, ACSL1, RNF41, MAP3K12, THSD7A, AIG1, MMP1, IDUA, SPOCK3,
HOXC6, MAP1B, CCL3L1, P2RX4, HECTD4, IGFBP3, GSAP, ARMCX1, GID4, WDFY3, COL6A2, TENM2, LAMC1, KCNK13, FIBIN, EPHB2, SCEL, PLBD2, CITED2, AGR2, TMEM271, SNRPN, HOXB9, NANOGP8, MYH10,
GLDC, PROS1, NEO1, PPM1B, ATF4, CAMK2N1, MMP16, COX7A2L, LRFN1, GFY, AKTIP, VPS26C, PRSS16, ZNF773, CADM2, BMP3, SNX18, TSPAN33, WDR17, CASZ1, ZNF569, ACO1, GASK1B, NEFH, GSTA4,
FAM171B, RAB39B, RAB33B, SP140L, HACE1, SIDT2, CCNB3, EPHA3, NCAM2, SLC43A1, SOWAHB, MACROH2A2, ZNF141, MARS1, AKR1E2, FUT5, DCTD, NLRP14, DNM3, EPHA7, SARS1, AMFR, ARL2BP, TLE2, PLEKHB1,
FILIP1, MEIS1, DLX1, TFPI, SCD5, NLGN1, LAMP3, ZNF354C, FGFR2, PLS1, TBC1D9, RIPK2, HAND1, MAP9, HOXB5, ZNF274, KCNC3, PELI1, PCDHAC2, DNASE2, PCYOX1L, MMP10, SYNPO2, TBX18, C1orf53,
ELFN1, CDC50A, NKX6-1, PCK2, CGB1, ZC4H2, MYF5, ALDH1A1, RGMB, BEX2, CBX1, ERMP1, OLFM2, SLC39A8, KCNN2, RET, CCDC184, SLIT2, RBM20, RAB3B, GPR27, COMMD3, HOXB1, DSE, ULBP1,
GJA1, GALNT17, TFCP2L1, BCAT1, C10orf88, ZNF287, GRID2IP, HOXD1, RGS9BP, RAD54L2, NKX2-4, TSPAN13, LOC102724560, DNAJC4, VANGL2, CIMAP1D, TBX15, ACADSB, CTSV, ZSCAN18, ASNS, TSPAN5, OSBPL6, UGCG, GCG,
CXCL11, ZNF518B, HOXA2, FGF5, GPR63, ARID3B, PCDH10, JMY, PNMA2, CLDN1, RRAGD, OLFM3, LTA, PLK2, EOMES, GRIA2, SYPL2, CPEB1, SELENOP, HEBP2, TPM1, TAFA5, UCHL1, RUSC2, SNAP91,
HOXB3, KLHL12, KLHDC7B, CPT1C, RFX6, STC2, APOBEC3C, UVSSA, TAGLN, ARHGAP8, KIF5C, EPHX4, POM121L2, RCOR2, TMBIM1, NMNAT2, PRSS35, FUCA1, HERC6, ZNF256, PCDHB3, SOBP, MFGE8, ABCC6, CACNG7,
HFM1, DLX6, DDIT3, ZNF347, NHSL1, TCF15, GPM6A, LATS2, RIMKLA, RBM43, ONECUT3, PBX3, COLGALT2, CYP2U1, PKIA, PKN1, HOXD8, CDH10, TMEM8B, KHK, FUT1, FAM111A, IDH2, CERS2, GKAP1,
NPPC, BCAS4, LIMS1, UBE2R2, FLRT2, PCDHB2, CDH2, CECR2, METAP2, SNPH, SASH1, ENDOD1, GPM6B, BOC, S100A13, HOXB2, DHRS7, B4GALNT3, GOLPH3L, SGCB, FAM234B, FCER2, SLAIN1, HERPUD1, PCDH9,
TMEFF2, KLF6, HSD17B14, NPAS4, TTC39B, TMTC2, ACBD7, PTPDC1, ARMCX4, NXPH3, ATXN3L, TRIM36, SIX1, MTMR11, ZNF222, HRH2, POC1B-GALNT4, APBB2, PPP1R14C, ZHX2, KANK3, FZD8, SPRY1, ZNF814, CTSC,
A1BG, GULP1, AFDN, USP18, CCR1, DACT3, SLC25A4, UROS, NEXMIF, SLC31A1, RAD21L1, ELOVL4, ATRN, TXNIP, TCEA1, GPAT3, ZNF625, HMX1, SUSD5, ZNF827, ERBB3, MOB3A, MUSK, FBLN5, KCNT2,
FAT3, ZNF18, BMP7, SH3BGRL2, DGAT2, RBM5, DLGAP1, ZNF516, FAXDC2, WDFY1, APBA2, HINT3, SPTSSB, POC1B, XKR6, ZNF467, SMPDL3B, BRINP3, SLC35D2, PLCXD1, SESN2, TIAL1, IL17RD, ZBTB10, CDH12,
ATRNL1, NAAA, CPE, SLC2A3, NGFR, INA, GNAL, TUB, GPT2, MCUB, IGF2BP2, BDNF, CDC42EP3, ADGRB1, NUDT11, SLC40A1, CA13, UTF1, IKZF3, KCNJ4, TNFSF10, ITGAV, MLLT11, MTHFD2, CYBRD1,
DSCAML1, CSF1, ZNF582, GPR161, DEF6, AASS, ERRFI1, CALHM4, GPR65, SLC16A10, PAX9, DOCK3, OPTN, P2RY1, TUBB8B, CASP3, DKK1, DDAH1, PLA2G12A, CRACD, CBR4, RIC1, ISYNA1, ISL2, SRD5A3,
FGF11, GCNT4, LRRK2, MTMR3, TDO2, ISM2, NR4A3, DNAAF9, CEP15, FAXC, PRRT2, PCDH7, TRAPPC9, SERPINF1, PPP2R5A, TRIM55, PRDM8, UBA7, GINM1, NPTX2, CENATAC, FBXO10, POU4F1, STARD4, CNRIP1,
EMP1, ZNF850, NXPE3, FOXA1, TTC39A, LGR5, TRAPPC3L, SORT1, FRMPD1, CLIP4, GBP1, KDM6A, SIX4, ZNF83, ARFGEF3, IFNLR1, COL26A1, C1D, SLC22A17, WWC3, TWSG1, KDM4A, SHROOM3, NKX1-2, ACKR4,
DCAF8, BCHE, RBPMS2, ZFYVE1, SLC66A3, CDIN1, TAL2, SPOCK2, ZFP69B, MERTK, IL18R1, CPQ, ADGRB3, C17orf58, KCNK6, ZNF711, PCDHGC3, NAPSA, PRKG1, SPRED3, SORL1, USP40, SEPTIN3, FAT4, TMEM207,
ARL4A, FBXO42, GAB2, ZNF395, EPOR, FAM193A, FAM168B, CCNJ, TNIK, USP38, PTCH1, STAP2, SYDE2, NBPF1, NIBAN1, HECA, SCARF2, TMPRSS15, GOLGA8M, EP300, MICU3, HDAC9, SLC9A9, EXPH5, CARMIL3,
BCORL1, LNX1, SPOP, CACNG4, CMTM4, SQOR, FAR2, ZIM3, PSAT1, ANK2, FSTL5, PLEKHH2, DHRS2, ZNF48, SLC30A4, MYL9, TNNT1, GLT8D2, SHOX2, TRAM1L1, ZFP36L1, HOXB8, PPP1R3B, ANKRD1, IGF2R,
UBE2L6, ELOVL2, NRP1, LIN7A, PTPN21, SSBP2, TACC2, PDIA2, TTLL3, HIVEP2, RBM47, PACC1, PHYHD1, SLC39A14, PTH2, TNRC6C, LRP12, TSC22D3, PAX2, FZD9, SYTL1, SKIDA1, SOX8, ACTN3, ADD3,
GATA4, ZIC4, CHEK2, PIK3R5, CDC50B, TBC1D5, PLA2G3, SLITRK1, CTDSP2, MMP3, AGTR1, LGALSL, ADAM17, DNAJC1, PDGFC, CEP44, NKX6-2, RPL9, FBXO27, MSRB3, CFLAR, FOXP2, AMOT, EIF1, HOXA9,
EHD3, PCSK1N, PCDHA13, CHIC2, RSU1, LHX9, CFAP73, NKX2-1, PRKD2, TCF7L1, CXCL16, XBP1, GPC5, SNCB, VIM, LONRF2, SKAP1, MAT1A, NFYC, DIDO1, HOMER2, SLC35E1, PHC1, ZNF71, CNTNAP1,
DCP2, PPM1A, ANKRA2, MAGED1, ATP2A2, MFAP3L, CMPK2, DNMT3B, ZNG1C, GOLT1A, RDH10, NAP1L2, EID3, TRIM2, DYRK1A, PABPC1L, STAU2, DMRT2, SH3RF2, TNFRSF19, TUSC3, GLI1, SP7, DLX5, ROBO1,
PPIC, FNDC4, CSTA, TM4SF18, SLC9A7, CLEC11A, SEC61A2, ACTR10, FXYD6-FXYD2, WHAMM, BARHL2, PARD6B, LGI2, FKBP3, ADAM23, CHMP1B, CNN1, MUC15, PRDM16, STARD13, CA14, GLB1, TGIF1, NPRL2, ARHGAP19,
SPINK2, KDM6B, WWC2, GUCY1A1, HMGB2, NBPF12, PDK3, ADAMTS6, PPP3CB, ZNF772, S1PR5, CIMAP3, TMSB15B, HHAT, CYP26B1, KCNAB3, TMEM219, TSHZ3, PHF21B, SLC16A14, TMEM128, CYP26A1, CCN2, TNRC6B, MAGED4,
SYTL2, DNAAF3, HOXD12, VAX1, FOXA3, REEP2, PHLDA1, FOXO3, PDZK1, NT5C2, KIF1A, SALL2, LRRC14B, ITPRIPL1, SVIL, NPTXR, PALD1, EML4, HAPLN1, NAP1L3, ZMYND12, PECR, CCDC80, PTP4A3, NPL,
TNFRSF10B, TBCEL, OCLN, RERE, CXXC4, IL10RA, NALF2, INPP5J, PIP4P2, AP1AR, PHYH, IRF2, PPP2R5B, DNAH10, SLC16A2, EIF1B, ZNF329, TP53I11, TOX, KLK8, HMGA2, HOXA10, FYCO1, YARS1, LMNB2,
DCUN1D5, APP, ZFAND3, PKIB, MIF4GD, MRAS, PPP2R2C, INHBE, APBB1, TMEM100, KRTDAP, DCAF5, TBC1D20, ISL1, GKN1, TLN2, BTN2A2, GADD45B, HDGFL3, HTR7, COL11A1, ZFHX3, DDR2, POPDC3, RPS6KL1,
ANO3, DHRS3, SOS1, ACP6, C11orf87, HAPLN3, IDS, APELA, CCDC136, HOXC8, EMB, DUSP6, TMEM59L, PCDH1, CMTM7, COL5A2, CRISPLD1, CAND2, USP17L2, PDHX, ZNF134, BLTP3A, GSPT2, TLCD4, CHRFAM7A,
CTSH, TTLL7, PTK7, TRAPPC11, RGS20, SPSB4, OSTN, SIX3, FAT1, ADGRG6, TJP3, MBL2, SMARCD3, NKX2-5, BARX1, GNAT3, DMRTA1, DIPK1A, HEBP1, UGT3A2, ACVR1, PTGES3L, MARCHF2, GALNTL6, PDE4B,
TMEM150C, KDM4C, USP46, NR2F1, NUDT6, TRIB3, APLP1, HOXA3, ZNF609, PPP3R1, SPEM2, TCF7, SLC25A21, UFSP2, CMTM3, RBMS3, CYP4F22, MMP11, RNF115, HDX, STYXL1, ZPLD1, BBS7, SLC50A1, TMEM170A,
PTGER1, PHF21A, PLEKHH1, C21orf91, FGF9, CCDC160, SLC35F2, FAM169A, AGPAT4, SALL4, ERMARD, R3HDM2, EPHA5, TOM1L2, SOCS2, TUBE1, OTOGL, GCH1, CCIN, DLX2, DOP1B, CHFR, TGFA, NDRG2, VCAN,
NELL2, ARHGAP5, SERTAD2, AGPAT3, EFNA5, NKX2-2, HLA-B, TLX1, LUM, HAND2, FBXO16, ELMOD1, CCNG2, ALCAM, LYRM9, RAB11FIP4, CCDC92, TMEM268, CHAC1, TP53TG3F, PAX1, TTLL1, TBC1D3E, CLCN3, ERAP1,
NMU, NFIX, VWDE, FGF20, GRB10

Study: GSE153867
